Organism: Homo sapiens
Source: Enrichr library L1000 Kinase and GPCR Perturbations
Set type: genes differentially expressed after knockdown, knockout, mutation or overexpression of the named gene
Resource: https://clue.io/

Up-regulated or higher (300):
ACAD10, ADAM30, ADAM7, ADAMTS13, ADCY8, ADGRB2, ADIPOQ, ADNP2, AFF4, AKAP6, ALDOC, ANGPTL2, AP5Z1, APLNR, AQP1, ARFGEF2, ARMC9, ASCL3, ASNSD1, ATOH1, ATP2B3, AZGP1, B3GALT1, B3GALT4, BBS9,
BET1L, BMP8A, BPY2, BTRC, C2CD3, CA10, CATSPERG, CCIN, CDADC1, CDK17, CDKN2A-AS1, CEP97, CERK, CFAP45, CFAP46, CFAP74, CHODL, CHRNB3, CHST5, CLDN18, CLXN, CNOT2, CNOT4, COG2, COQ7,
CRLF1, CSF2RA, CTSF, CXCR2, CYP11B2, CYP19A1, DBT, DHDDS, DNAI4, DNMT3A, ECH1, EDA, EFHC2, EIF3M, ELAC2, EMC1, EN2, ENOPH1, ENTREP2, ENY2, EXOC7, EZH1, FAABTP, FAM107A, FAM215A,
FGF2, FLJ11292, FMNL1, FN3K, FZD7, G6PC2, GABRA2, GABRA6, GALR1, GBX1, GIN1, GINS4, GKN1, GNL2, GP6, GPD1, GRM4, GRM7, GUCY2D, H2AC15, H4C7, HACL2, HBB, HBE1, HCRTR1,
HCRTR2, HDC, HDLBP, HEMK1, HERC2P3, HHLA2, HKDC1, HOXD9, HP, HS3ST3B1, HS6ST1, HSD3B2, IFNA10, IFT56, IFT88, IGSF9B, IL1RAPL2, INSL5, IRF3, KAT2A, KCNA2, KCND3, KCNH1, KCNK15, KCNK3,
KIAA1654, KLHDC2, KLHL35, KRIT1, KRT19P2, L3MBTL1, LHCGR, LINC00328, LINC00474, LINC00652, LIPA, LOC100505870, LOC157562, LOC644450, LOC647070, LONRF3, LOXL2, LPAR4, LRP2BP, LRTM1, MAGEA8, MAP1LC3B, MAPK10, MAPKAPK5-AS1, MC2R,
MC5R, MCCC1, MCF2L-AS1, MDFIC, MEGF8, MEOX2, MIP, MMP27, MNAT1, MOB3B, MOK, MPL, MRM1, MRPS14, MTNR1B, MUS81, MUSK, MYCNOS, MYLK, MYOZ3, NAGLU, NCAM2, NCKIPSD, NDUFA5, NEUROG2,
NHERF4, NIPAL3, NOTCH1, NPAT, NR2C1, NSA2, ODR4, OR7E19P, OR7E24, P2RY10, PACC1, PAFAH2, PARD6B, PAX3, PAX7, PCDH17, PCSK1N, PDCD6, PDE4C, PDE5A, PDK2, PEX19, PGF, PIK3CB, PIWIL2,
PKNOX2, PLAC1, PLOD1, PLXNB3, PNPLA2, POLG2, POU2F1, PPCDC, PPIEL, PPP4R4, PPWD1, PPY2P, PRDM12, PRDM9, PTCD2, PTPRG, PYGM, R3HCC1L, RAB9A, RASSF9, RBP4, RFX1, RGL2, ROGDI, ROR2,
RPL10, RPL8, RRAD, RRAGB, RRP8, SCAND2P, SCARB1, SEC22B, SEC61G, SH2B2, SH2D3C, SH3TC2, SIL1, SIRT5, SLC25A16, SLC25A21, SLC25A36, SLC26A3, SLC2A4, SLC4A5, SLC7A11, SMPX, SND1, SORBS1, SOX2,
SPP1, SRGAP3, ST8SIA2, STAM2, STX2, STXBP5L, SYNJ2BP, SYT12, SZT2, TCEA1, TDRD3, TECTA, TFG, THNSL1, TLE6, TM4SF5, TMEM143, TMEM94, TPO, TRIL, TRIM23, TRMO, TRMU, TRPC4AP, TUB,
TULP2, TWNK, UBFD1, UBR2, UFSP2, UGGT2, UTP14A, UTS2, VPS50, VPS53, VWA7, WDR25, WDR55, XYLB, ZIC4, ZNF112, ZNF235, ZNF239, ZNF268, ZNF287, ZNF33B, ZNF44, ZNF460, ZNF696, ZNHIT2

Down-regulated or lower (300):
ABCA7, ABI1, ACLY, ACTR2, ADAMTS7, ADAMTSL2, ADGRF5, ADI1, AGAP1, AHI1, AKT1, ALPK3, AMACR, ANKRD12, AP3D1, APOBEC3C, APPL1, ARC, AREL1, ARF1, ARHGEF6, ARSF, ASAH1, ASTN2, ATP6V0A1,
ATP6V1G1, AVL9, BTBD2, BTN2A3P, C2orf68, C6orf15, CAB39L, CACNA1E, CACTIN, CASR, CBR1, CCND1, CDK13, CDK4, CEMP1, CEP55, CFLAR, CHAF1B, CIITA, CLASP2, CLN6, CLN8, CLTC, CNOT6, COLGALT1,
COX11, CRHR2, CROCC, CRYBB2, CRYBG2, CRYZ, CSDE1, CTDNEP1, CUL4B, DDX43, DEPDC5, DICER1, DLGAP2, DNAAF8, DNM1, DOCK6, DRD5, DSG2, DTNB, DTX2, E2F4, EEF1AKMT2, EIF4ENIF1, ELK1, ENTPD2,
EPN1, ERBB3, ERMAP, EVPL, EXOC6B, EXOSC4, F12, FANCC, FHL3, FNDC8, FOSL1, FOXJ3, GALNT7, GCA, GCGR, GHSR, GNA11, GNA14, GNPDA1, GOLGA8G, GORASP2, GPR3, GPRIN2, GRIP1, GRK2,
GTF3C5, HMGCS1, HNF1A, HNRNPC, HNRNPH3, HNRNPU, HOXB1, HOXB9, HYAL4, ICAM1, ICMT, IFNA16, IMPDH2, INPP5J, IQSEC2, JAK3, JPT2, KAT8, KCNB2, KCNK7, KDM1A, KIDINS220, KIF1C, KLK11, KPNA4,
KSR1, LAT2, LBR, LBX1, LDLR, LIMD1, LIMK1, LMO1, LPA, LPAR2, LRRC75B, MAGEB3, MALT1, MAP2K3, MAP2K4, MAP3K8, MAPT, MARCHF7, MAST2, MBD3, MCM9, MCPH1, MEN1, MGA, MGAT2,
MIF, MLH3, MLL4, MOSPD2, MRPS16, MTHFR, MTMR4, MUC8, MVD, MVK, MYO1E, NCOR1, NDC80, NFKBIA, NME1, NPAS2, NRF1, NSUN7, NT5DC2, OPRL1, OR3A2, OR5I1, OSM, PATZ1, PCDHB17P,
PDC, PDCD1, PDS5B, PIN1, PKLR, PKP1, PLA2G3, PODXL2, PPID, PPM1G, PPP1R3D, PPP2R5C, PPRC1, PREB, PREP, PRKCH, PRKRA, PRLR, PROP1, PRPF38B, PRRG3, PSD4, PSEN1, PSG11, PSG9,
PTPN1, PTPN12, RAB5A, RAD51, RAD54L2, RALBP1, RANBP3, RANGAP1, RBBP4, RBM38, RBMS1, RBMS3, RBMY2FP, RC3H2, RELB, RHOBTB2, RIMS3, RNF11, RNF208, RPS6KA1, RSU1, S100A3, SAYSD1, SCFD1, SDAD1,
SEC16A, SEL1L3, SENP6, SEPTIN8, SERPINB13, SERPINB4, SERPINF2, SF3B3, SH3GL1, SLC18A1, SLC18A3, SLC24A2, SLC25A15, SLC26A6, SLC37A4, SLC6A2, SLF2, SMG7, SORBS3, SPAG9, SPTB, SPTBN2, SPTLC1, SREBF2, SRF,
SRM, SRSF1, SSR1, STAP2, STEAP4, STMN1, STRN4, TAF5L, TAF6, TAP1, TARDBP, TBC1D13, TBL1Y, TBR1, TCERG1, TEX261, TFF1, TGM5, TIA1, TIMM9, TLK1, TLK2, TMEM50A, TMOD3, TMPRSS11D,
TNKS2, TNS4, TOR1A, TP53, TP53TG5, TTC22, TTC4, TUBB, TUBG1, UBA6, UBAP1, UBE3C, UBXN7, USP21, UTP20, VDAC3, VENTXP1, WDR4, WDR82, ZBTB33, ZBTB6, ZBTB7B, ZNF146, ZNF234, ZNF592

Set: GPR37 knockdown 96h MCF7
